Organism: Homo sapiens
Source: Harmonizome dataset Tahoe Therapeutics Tahoe 100M Perturbation Atlas
Set type: drug perturbation
Association: gene-drug perturbation associations by differential expression of gene following drug perturbation
Measurement: gene expression by RNA-seq

Increased expression (100):
FLNB, NAMPT, CEMIP, GPRC5A, RICTOR, TRIO, MEF2A, KIAA1217, HSD17B2, SMAD3, RIN2, ITCH, KDM6A, SULF1, FNDC3B, ESYT2, NEK7, BCL2L1, ANKRD33B, FOXO1, DOCK5, PDK3, ZNF292, MYOF, HERC3,
OGA, LNPEP, KLF7, NRG1, RBM39, PRELID2, DHRS3, PPFIBP1, MSN, ARHGAP29, B4GALT5, KMT2E, SBF2, DLG1, SMG7, ARFGEF2, HYCC2, RNF145, SLCO4A1, PLEKHA1, GOLGA4, FHIP1A, MYO10, NBAS, ADAM9,
CUL4B, HELZ, NCOA3, METTL15, GPCPD1, SUCO, ITGB1, MYH9, ETS1, COG5, TNKS, HIBADH, EZR, FAR1, ARRDC3, PCCA, PTPRJ, RNF19B, TGM2, PTBP2, DIDO1, TNFRSF10D, CD47, USP12, PTPN13,
NUP58, ANO6, GATA6, SPAG9, MARCHF6, USP9X, ALDH3A1, NPEPPS, CTNND1, PHF21A, PPP4R1, PHLDA1, ADAM17, NR3C1, LAMA5, TFG, ARHGAP12, EHF, BRWD3, SLTM, RB1CC1, ATP13A3, VAPA, USP3, DCBLD2

Decreased expression (100):
- TIMP3 (TIMP metallopeptidase inhibitor 3)
- CD55 (CD55 molecule (Cromer blood group))
- TPT1 (tumor protein, translationally-controlled 1)
- GAPDH (glyceraldehyde-3-phosphate dehydrogenase)
- MT2A (metallothionein 2A)
- RPS8 (ribosomal protein S8)
- B2M (beta-2-microglobulin)
- PDLIM5 (PDZ and LIM domain 5)
- LMO7 (LIM domain 7)
- TMSB10 (thymosin beta 10)
- RPS6 (ribosomal protein S6)
- PTMA (prothymosin alpha)
- INTS6 (integrator complex subunit 6)
- RPS21 (ribosomal protein S21)
- ALCAM (activated leukocyte cell adhesion molecule)
- SLC35F3 (solute carrier family 35 member F3)
- RPLP2 (ribosomal protein lateral stalk subunit P2)
- KCNMA1 (potassium calcium-activated channel subfamily M alpha 1)
- MTSS1 (MTSS I-BAR domain containing 1)
- RPS3 (ribosomal protein S3)
- RPS13 (ribosomal protein S13)
- HLA-B (major histocompatibility complex, class I, B)
- HERC4 (HECT and RLD domain containing E3 ubiquitin protein ligase 4)
- RPL11 (ribosomal protein L11)
- RPS25 (ribosomal protein S25)
- TMSB4X (thymosin beta 4 X-linked)
- RPL12 (ribosomal protein L12)
- RPLP1 (ribosomal protein lateral stalk subunit P1)
- RPS12 (ribosomal protein S12)
- RPL35A (ribosomal protein L35a)
- RPL37 (ribosomal protein L37)
- STC1 (stanniocalcin 1)
- AHNAK (AHNAK nucleoprotein)
- S100A10 (S100 calcium binding protein A10)
- IFITM3 (interferon induced transmembrane protein 3)
- LDHA (lactate dehydrogenase A)
- PDE4D (phosphodiesterase 4D)
- RPS19 (ribosomal protein S19)
- RPS24 (ribosomal protein S24)
- RPL37A (ribosomal protein L37a)
- RPL34 (ribosomal protein L34)
- IL1RAPL1 (interleukin 1 receptor accessory protein like 1)
- ABI3BP (ABI family member 3 binding protein)
- PALM2AKAP2 (PALM2 and AKAP2 fusion)
- PRSS23 (serine protease 23)
- HSPA5 (heat shock protein family A (Hsp70) member 5)
- RASAL2 (RAS protein activator like 2)
- LRRFIP1 (LRR binding FLII interacting protein 1)
- RALY (RALY heterogeneous nuclear ribonucleoprotein)
- ATP1B1 (ATPase Na+/K+ transporting subunit beta 1)
- SQSTM1 (sequestosome 1)
- IFITM1 (interferon induced transmembrane protein 1)
- RPL26 (ribosomal protein L26)
- PALLD (palladin, cytoskeletal associated protein)
- RPL23 (ribosomal protein L23)
- FTL (ferritin light chain)
- ANO1 (anoctamin 1)
- RPL31 (ribosomal protein L31)
- ENO1 (enolase 1)
- VCL (vinculin)
- GNB1 (G protein subunit beta 1)
- RPS27A (ribosomal protein S27a)
- EXT1 (exostosin glycosyltransferase 1)
- RABGAP1L (RAB GTPase activating protein 1 like)
- LAMC2 (laminin subunit gamma 2)
- RPS14 (ribosomal protein S14)
- S100A9 (S100 calcium binding protein A9)
- GNAS (GNAS complex locus)
- ZMYND8 (zinc finger MYND-type containing 8)
- HLA-E (major histocompatibility complex, class I, E)
- ST3GAL6 (ST3 beta-galactoside alpha-2,3-sialyltransferase 6)
- RPL7A (ribosomal protein L7a)
- HSP90B1 (heat shock protein 90 beta family member 1)
- RPL19 (ribosomal protein L19)
- RPS27 (ribosomal protein S27)
- ZSWIM6 (zinc finger SWIM-type containing 6)
- RPS16 (ribosomal protein S16)
- SULF2 (sulfatase 2)
- RPL36A (ribosomal protein L36a)
- LMNA (lamin A/C)
- HSP90AA1 (heat shock protein 90 alpha family class A member 1)
- RPL36 (ribosomal protein L36)
- CSTB (cystatin B)
- RAI14 (retinoic acid induced 14)
- RPL30 (ribosomal protein L30)
- RPLP0 (ribosomal protein lateral stalk subunit P0)
- RCOR1 (REST corepressor 1)
- IFIT3 (interferon induced protein with tetratricopeptide repeats 3)
- IFI6 (interferon alpha inducible protein 6)
- RPS29 (ribosomal protein S29)
- IFI27 (interferon alpha inducible protein 27)
- HMGA2 (high mobility group AT-hook 2)
- S100A6 (S100 calcium binding protein A6)
- RIGI (RNA sensor RIG-I)
- KLF5 (KLF transcription factor 5)
- ABL2 (ABL proto-oncogene 2, non-receptor tyrosine kinase)
- RPL8 (ribosomal protein L8)
- RPL27A (ribosomal protein L27a)
- RACK1 (receptor for activated C kinase 1)
- ATP2B4 (ATPase plasma membrane Ca2+ transporting 4)

Gene set: Doxycycline (monohydrate)_Hs 766T
Doxycycline (monohydrate) perturbation in Hs 766T cell line (Tahoe Therapeutics)
